Organism: Homo sapiens
Source: Harmonizome dataset Carcinogenome Chemical Perturbation Carcinogenicity Signatures
Set type: small molecule perturbation
Association: gene-small molecule perturbation associations by differential expression of gene following small molecule perturbation
Measurement: gene expression by L1000 assay

Increased expression (11):
HMOX1, BZW2, DHRS2, FGFR4, GNAI1, SNAP25, E2F2, HBA1, KIF5C, GATA3, ACAA1

Decreased expression (19):
SGK1, TES, HMG20B, TUBA4A, FASTKD5, CAB39, CTNND1, KIF14, BID, DHRS7, IDH3B, PANK2, DDRGK1, TIMP1, CRNKL1, PCNA, MT1X, SNRPB2, CANT1

Set: CRCGN016_MCF10A.TP53.M_24H:K16
acetaldehyde 103.79 um perturbation at 24 h in MCF10A.TP53.M (Carcinogenome)
